Organism: Homo sapiens
Source: Enrichr library LINCS L1000 Chem Pert
Set type: genes differentially expressed after treatment with a drug or compound
Resource: https://clue.io/

Up-regulated or higher (32):
AK2, FFAR2, LMO4, CTRB2, CYP2A7P1, DPY19L4, CD40, ICOS, METTL4, NPRL3, MBNL2, CASP6, GGT1, ETV2, ATF2, GREM1, AGO2, MPC2, ARID1A, BIN3, KIF15, PPIA, EHD2, EPS15, FMR1,
DNM1L, FAM182B, PKP3, RAD50, SRCAP, DHRS12, GNL3L

Down-regulated or lower (71):
- BTN3A1 (butyrophilin subfamily 3 member A1)
- LSR (lipolysis stimulated lipoprotein receptor)
- TMEM230 (transmembrane protein 230)
- CLSTN1 (calsyntenin 1)
- ATP9A (ATPase phospholipid transporting 9A)
- CD84 (CD84 molecule)
- STAT5B (signal transducer and activator of transcription 5B)
- CD86 (CD86 molecule)
- DEGS1 (delta 4-desaturase, sphingolipid 1)
- CPNE6 (copine 6)
- HLA-DRA (major histocompatibility complex, class II, DR alpha)
- SMNDC1 (survival motor neuron domain containing 1)
- ESS2 (ess-2 spliceosome associated protein)
- HMGCR (3-hydroxy-3-methylglutaryl-CoA reductase)
- ASS1 (argininosuccinate synthase 1)
- RAI14 (retinoic acid induced 14)
- GNAS (GNAS complex locus)
- DAXX (death domain associated protein)
- CENPA (centromere protein A)
- ALDH7A1 (aldehyde dehydrogenase 7 family member A1)
- SHLD2 (shieldin complex subunit 2)
- HCN2 (hyperpolarization activated cyclic nucleotide gated potassium and sodium channel 2)
- RRP8 (ribosomal RNA processing 8)
- GUCY1A2 (guanylate cyclase 1 soluble subunit alpha 2)
- CACNA1I (calcium voltage-gated channel subunit alpha1 I)
- TOR1A (torsin family 1 member A)
- CASP2 (caspase 2)
- CLN3 (CLN3 lysosomal/endosomal transmembrane protein, battenin)
- BCL6 (BCL6 transcription repressor)
- ALOX12B (arachidonate 12-lipoxygenase, 12R type)
- GTF2E2 (general transcription factor IIE subunit 2)
- IGFBP1 (insulin like growth factor binding protein 1)
- MYL9 (myosin light chain 9)
- LINC01565 (long independently transcribed non-coding RNA 1565)
- APMAP (adipocyte plasma membrane associated protein)
- OXCT1 (3-oxoacid CoA-transferase 1)
- ATP6V1D (ATPase H+ transporting V1 subunit D)
- H2AZ2 (H2A.Z variant histone 2)
- RETREG2 (reticulophagy regulator family member 2)
- ECEL1 (endothelin converting enzyme like 1)
- ZSCAN2 (zinc finger and SCAN domain containing 2)
- DHRS2 (dehydrogenase/reductase 2)
- AMH (anti-Mullerian hormone)
- DUSP3 (dual specificity phosphatase 3)
- ACTB (actin beta)
- ATP5MJ (ATP synthase membrane subunit j)
- GPX7 (glutathione peroxidase 7)
- SNCA (synuclein alpha)
- EED (embryonic ectoderm development)
- FAM149B1 (family with sequence similarity 149 member B1)
- GM2A (ganglioside GM2 activator)
- COASY (Coenzyme A synthase)
- GFI1B (growth factor independent 1B transcriptional repressor)
- H2AC8 (H2A clustered histone 8)
- ADAM3A (ADAM metallopeptidase domain 3A (pseudogene))
- PSMC6 (proteasome 26S subunit, ATPase 6)
- CDK10 (cyclin dependent kinase 10)
- CHD7 (chromodomain helicase DNA binding protein 7)
- ARMC9 (armadillo repeat containing 9)
- ADAM5 (ADAM metallopeptidase domain 5 (pseudogene))
- ALOX12 (arachidonate 12-lipoxygenase, 12S type)
- THAP11 (THAP domain containing 11)
- ZSCAN18 (zinc finger and SCAN domain containing 18)
- FOLH1 (folate hydrolase 1)
- AP1S1 (adaptor related protein complex 1 subunit sigma 1)
- CFLAR (CASP8 and FADD like apoptosis regulator)
- IL1R1 (interleukin 1 receptor type 1)
- ABCD3 (ATP binding cassette subfamily D member 3)
- SMYD3 (SET and MYND domain containing 3)
- CES3 (carboxylesterase 3)
- PRKACA (protein kinase cAMP-activated catalytic subunit alpha)

Set: CPC014 A549 24H-BRD-K50140147-10.0
